# rosiglitazone DB00412 mouse GSE10192 sample 2812

Organism: Mus musculus
Source: Enrichr library Drug Perturbations from GEO
Set type: genes differentially expressed after treatment with a drug or compound
Resource: http://www.ncbi.nlm.nih.gov/geo/

Up-regulated or higher (283):
1110018N20Rik, 1700001G11Rik, 1700047M11Rik, 1700085D22Rik, 1700110I01Rik, 2210408I21Rik, 2610028L16Rik, 2700022O18RIK, 2810013P06Rik, 2900016J10Rik, 3110009E18Rik, 3110009F21Rik, 3110070M22Rik, 4921523P09Rik, 4930403O15Rik, 4930429B21Rik, 4930474N09Rik, 4930500G05Rik, 4930509E16Rik, 4930566F21Rik, 5430414B19Rik, 6330417A16Rik, 9130024F11Rik, 9130230N09Rik, 9430053O09Rik,
9430098F02Rik, 9830166K06Rik, A030001D20Rik, A130064L14RIK, A230072C01Rik, A430102J17Rik, A430108E01RIK, A530017D24Rik, A630001G21Rik, A730011C13Rik, AA414993, AA763515, Abhd18, Ackr3, Ackr4, Acod1, Adamdec1, Adamts12, Adamtsl4, Afg2b, AI449212, Akap3, AL023008, Alg6, Alms1,
Amz1, Ankrd49, Ankrd68, Arhgap44, Arhgef3, Armc2, Armcx5, Artn, Astn1, AU014756, AU014972, AU015263, AU015449, AU018552, AU020147, AV099323, B130052P14Rik, B230354O11Rik, B330016D10Rik, BC003883, BC021614, BC147527, Bcl2l15, Bub1, C030047K22Rik,
C130013H08Rik, C130057M05Rik, C1qtnf3, C76751, C79601, C80425, C85403, C86942, Ca13, Caap1, Cacna1c, Ccdc160, Ccdc54, Ccnb1ip1, Ccnj, Cd68, Cdhr1, Cdkn2aip, Cep290, Ces2e, Chaserr, Chd5, Chsy3, Ctla2a, Ctnnal1,
Cutc, Cyp27b1, Cyp2c55, Cyp46a1, Cypt1, Cyrib, D030041H20RIK, D130062J10Rik, D15Ertd509e, D630033A02Rik, Dbp, Depdc7, Dgki, Diaph2, Dmxl1, Dop1b, Dpy19l4, Drc5, Ear4, Elmo3, Epgn, Esco1, Esco2, Fgf2, Flg,
Fhod3, Ficd, Fndc9, Fosb, Gas2l3, Glul, GM10047, Gm11772, Gm15122, Gm15577, Gm16201, Gm16794, Gm17501, Gm1976, GM19773, Gm19990, GM20062, Gm7056, Gm9706, Gpr65, Gprin3, H2ac19, H2bc21, H3c15, H4c8,
Hdac8, Hey2, Hibch, Higd1c, Homer1, Homez, Hspa4l, Htr5b, Htr6, Hypk, Ighv1-72, Ino80dos, Irf6, Itih2, Jazf1, Kbtbd6, Kbtbd7, Kifc5b, Sco1, Krtap9-22, Lhx2, LOC100039111, LOC100504348, LOC100505062, LOC100505161,
LOC544903, Lpin3, Magef1, Magi2, Manba, Matn2, Matn3, Megf10, Mettl25, Mex3b, Mindy4, Mreg, Mthfsl, Mup10, Myh8, Mzb1, Nap1l5, Nfkbie, Ninl, Npy2r, Nr2f1, Nrg1, Nsmaf, Ofd1, Olfm1,
Olfm4, Otop3, Pabpc5, Parp16, Parp8, Particl, Pde5a, Pdia2, Pdss1, Plet1os, Plscr2, Ppm1e, Ppp1r3a, Prex2, Prg2, Prl2c2, Psma5-ps, Pus3, Rab11fip4os1, Rab26os, Rasl10a, Reep6, Rerg, Rgs7, Rnpc3,
Rpgr, S100g, Sbk1, Scg5, Scgb1b2, Schip1, Sdr16c6, Sh2d4a, Sh3yl1, Shtn1, Sirt1, Slc22a21, Slc7a9, Sp3os, Spa17, Srrm4os, St8sia5, STXBP3A, Syt14, Taf15, Tcaf2, Tcra, Tes3-ps, Tlr1, Tmem179,
Tnfaip6, Tnpo3, Trgv3, Ttc23, Tubb2a-ps2, Tyms-ps, Usp11, Vil1, Vmn1r53, Wfdc6a, Wsb1, Ywhaz, Zc3h12d, Zfhx4, Zfp119a, Zfp180, Zfp263, Zfp386, Zfp458, Zfp51, Zfp735, Zfp773, Zfp870, Zfp940, Zfp979,
Zfp982, Zfp988, Zfyve16, Zfyve26, Zmat1, Zscan12, Zscan29, Zxda

Down-regulated or lower (317):
Vstm5, Htr2b, AU015438, 1520401O13Rik, Six3os1, Pou1f1, Spmap2l, 5033418A18Rik, Gpr3, Efnb3, A130001G05Rik, Clec2e, Mcu, Akain1, Trpv4, C130068B02Rik, Htr3b, C430045I18Rik, D030002E05Rik, Bmp10, B130040O20Rik, Zp2, BB070754, Tmem150b, 4932443L11Rik,
Oas1e, Clca4a, AI661453, Hrh4, A930018O16Rik, B230325K18Rik, Gpx6, Apoa5, Myh9, D3Ertd258e, Arhgap33, 4833413G10Rik, C8a, 2310043M15Rik, Pcdhb6, Tmprss3, Plcb2, Or6e1, Popdc3, DXErtd11e, Gcgr, Pla2g10, Asb11, Gpr152, 4933431J24Rik,
9530004P13Rik, Stamos, Mettl5os, 1700110K17Rik, Tjp3, 1700120C14Rik, D5Ertd301e, 4933439N06Rik, Inhbe, Ifitm7, Cd96, Cfap46, Cdk19os, Il17b, Oxt, C76132, 2700089I24Rik, Tal1, Gm15527, LOC552904, Adcy10, B230110C06Rik, 4930429D17Rik, Slc6a13, Gnat1,
Fam243, A430091L06Rik, Dact1, Hes7, 4930579P08Rik, Pierce1, C79562, Adam7, Tmem150c, Tgm1, Vmn2r96, 5033404E19Rik, Cst13, Wnt10a, Ldhal6b, A930005G22Rik, Dmrtb1, 4932434E15Rik, Itprip, Fbxo2, Mfsd2b, Ucn2, 2900073C17Rik, Fam227a, C1ql2,
Birc7, Fpr-rs3, Fgf18, Epb41l4a, GM4515, Dchs1, Apof, Mefv, AU015777, Klf13, Atoh1, Nr1i3, Zfp784, 9630010G10Rik, Fam219aos, 0710001A04Rik, C79015, Krt20, C230007H23Rik, Slc25a34, LOC100502835, 1700105P06Rik, Fezf2, Pfkfb4, LOC100310,
Krt76, 4930519F16Rik, AA386476, BC046401, Ppfia3, D4Ertd298e, H2ac23, Psors1c2, Gm10710, Dlk1, AU041480, Pbsn, Dnah2, Tbc1d21, Tcap, C230006B20, Sst, Nkx2-4, Tceal3, Morn3, Trpc3, Lhx4, Gm19648, 8030425K09Rik, Hrh3,
Fut4-ps1, LOC100504965, GM5085, Ssu2, D030028M11Rik, Gm6619, Slc25a54, Nalf1, Gm2090, BB319198, Efhc2, Acp5, Bpifb2, N4bp3, 5730407I07Rik, Efhd1, Slc30a3, Slc30a2, Sult2b1, Penk, Myo3a, Timd4, AI853106, Fat2, A530064N14Rik,
Pex26, Dll1, Prph2, D3Ertd162e, Rasl10b, Rhbdl1, Grin2b, Eif2ak2, Tbc1d2, Defa31, Tmem217, Fmo1, C230066G23Rik, Gjb3, D2Ertd48e, Chrne, Bco1, Krt4, Lhfpl5, Igkv5-39, Wnt11, Actn1, 5430440P10Rik, Akr1c18, Ccn1,
AU022848, 4933436H12Rik, Nat14, Myo1a, Tff2, Gm12992, Chodl, GM9461, D430018E03Rik, Khdc3, Rgs9bp, Spaca9, Slc23a2, Stac2, Nrp, Clec4a2, Mrgprg, 4933440M02Rik, 1700128E19Rik, Bak1, Cdh22, Mtfp1, 1700123K08Rik, Krt15, Fbp2,
Cd180, 2700012I20Rik, Rasip1, D7Ertd59e, 4732490B19Rik, Ermap, Reg4, H2-Q5, Cckar, Vwa3b, A330094K24Rik, Cabs1, Tph1, Prdm1, C78441, Barx1, Nkx2-1, Klk5, Tmem38a, Gm9925, Klf15, Ctsll3, Lgals7, Slc26a8, Magea7-ps,
C030014O09Rik, Txndc2, 5330406M23Rik, 1700018A14Rik, 4933433F19Rik, Cfc1, Pom121l12, Mroh2b, 6720407P12Rik, Tmem89, Ca2, Foxl1, 4930517N10Rik, 4930478L05Rik, Gfra4, Slc22a19, Psma8, Dvl3, Zfp640, 4932441J04Rik, Pllp, Tmem74b, Sdr39u1, Ngef, Tas1r1,
Atp2b3, Gsdmc, 4930533B01Rik, Slc25a18, Them6, Pard3bos1, Syce2, Ffar4, Apobec4, Ins1, Actl7b, Ppp1r14c, Trpc7, Ccno, Col15a1, Panx1, Lypd3, Col10a1, Cmtm2b, Myh2, D230019N24Rik, Chrnd, Lce1a2, A830052D11Rik, Otog,
Tex14, LOC100038947, Lgals6, Mtrfr, Nfix, Iglc3, Ccdc162, Sfn, 1700063K16Rik, Crabp2, Tmsb15a, Zfp108, 4930588J15Rik, Gm10804, Gm19313, Ccl1, Rp1l1

Study: GSE10192
